Organism: Mus musculus (genes given as human orthologs)
Source: ChEA3 benchmark signatures
Content: genes that go down after a single transcription factor is knocked out, knocked down or overexpressed (GEO study)

Genes (172):
NUDT21, H3-3A, RNPS1, WDR1, ACTG2, RPL5, RAB8A, COX7B, ATP5F1C, DSTN, BEX4, RPS10, PFKL, CD24, PFN1, SLC25A4, YBX1, MYL12A, EIF4EBP1, SNRPE, CDT1, GNG5, DMTN, OGFR, CTSD,
RPL23A, PSMD7, PGLS, ACTG1, RANBP1, ANXA1, ACTA2, IGF2BP1, MYL12B, RPS19, APOE, PRDX6, MEST, MT1A, CKB, TMSB4X, PPP2R5C, PPID, ESD, CHCHD10, NT5DC2, DCTPP1, HMGN1, RPS6, PGK1,
COX7C, CDC37, RPL37A, NHP2, NUCLEOLIN, RPS24, RPL41, ARHGDIA, TPT1, TUBA1B, GAPDH, TPI1, RPL28, RBPMS, PPIA, RPS3, PAWR, PIM1, HK1, LSM4, NDUFB7, UBE2N, RALY, GNAS, KRT8,
TPM4, NOP10, DSCAML1, RPL13, TAGLN, VPS29, LEFTY1, MCM5, IGF2, YBX3, NDUFS6, XPO7, RPL34, HSPE1, RPS5, ATP5MK, TMSB10, MRPL24, SET, SUMO3, RPS23, CCN2, ITPK1, H2AC16, MARCKSL1,
DPY30, RPS26, RPL19, SUGT1, PSME3, RPL8, SNRPG, FKBP8, RPLP0, RPL10, TUBA1A, TKT, ATP5F1E, CACYBP, HSP90AA1, EMC8, EEF1A1, GRK6, ABCE1, KRT18, PTGES3, HSP90AB1, TAF10, RPS7, H2AC6,
TUBA1C, SGIP1, PLP2, PALD1, PABPN1, PKM, VARS1, SPRR1B, BZW2, NUTF2, RACK1, RBM3, FKBP4, PSAT1, U2AF2, PSMA4, AARS1, UTP4, CSRP2, RPL6, ACTB, CDC42SE2, RPS27L, S100A11, RPS2,
PMP22, TRAF5, RPLP1, HDGF, U2AF1, CFL1, PPP2R1A, COG6, ANXA2, RPS28, ITGB1, SYCE2, JUND, BEX1, MYH3, EIF3D, NDUFA7, PHGDH, TFDP1, LGALS1, LDHA, UBB

Experiment: SRF MUT MOUSE GSE1948 CREEDSID GENE 1397 DOWN
